Organism: Homo sapiens
Source: Harmonizome dataset LINCS L1000 CMAP Signatures of Differentially Expressed Genes for Small Molecules
Set type: small molecule perturbation
Association: gene-small molecule associations by differential expression of gene following small molecule perturbation
Measurement: gene expression by L1000 assay

Increased expression (60):
- IGLJ3 (immunoglobulin lambda joining 3)
- SLC16A3 (solute carrier family 16 member 3)
- ESR1 (estrogen receptor 1)
- PRNP (prion protein (Kanno blood group))
- PCP4 (Purkinje cell protein 4)
- CXCL9 (C-X-C motif chemokine ligand 9)
- SULF1 (sulfatase 1)
- IGHD (immunoglobulin heavy constant delta)
- CKB (creatine kinase B)
- ALOX5AP (arachidonate 5-lipoxygenase activating protein)
- MAP2K3 (mitogen-activated protein kinase kinase 3)
- MT1X (metallothionein 1X)
- KLF9 (KLF transcription factor 9)
- SLC7A5 (solute carrier family 7 member 5)
- RPS4Y1 (ribosomal protein S4 Y-linked 1)
- RGS1 (regulator of G protein signaling 1)
- SPOCK1 (SPARC (osteonectin), cwcv and kazal like domains proteoglycan 1)
- TSC22D3 (TSC22 domain family member 3)
- DICER1 (dicer 1, ribonuclease III)
- CHI3L1 (chitinase 3 like 1)
- CHIC2 (cysteine rich hydrophobic domain 2)
- 1060P11.3
- EIF1AY (eukaryotic translation initiation factor 1A Y-linked)
- BCHE (butyrylcholinesterase)
- AHNAK2 (AHNAK nucleoprotein 2)
- KDM5D (lysine demethylase 5D)
- HLA-DQA1 (major histocompatibility complex, class II, DQ alpha 1)
- GPNMB (glycoprotein nmb)
- RNF130 (ring finger protein 130)
- EGFR (epidermal growth factor receptor)
- ATP6V0E2 (ATPase H+ transporting V0 subunit e2)
- IGL (immunoglobulin lambda locus)
- IL7R (interleukin 7 receptor)
- CILP (cartilage intermediate layer protein)
- SELENBP1 (selenium binding protein 1)
- BCL11A (BCL11 transcription factor A)
- TIMP3 (TIMP metallopeptidase inhibitor 3)
- FABP4 (fatty acid binding protein 4)
- S100A8 (S100 calcium binding protein A8)
- BCL6 (BCL6 transcription repressor)
- ALDH2 (aldehyde dehydrogenase 2 family member)
- AMFR (autocrine motility factor receptor)
- MXRA5 (matrix remodeling associated 5)
- SRRM2 (serine/arginine repetitive matrix 2)
- KRAS (KRas proto-oncogene, GTPase)
- SERPINE1 (serpin family E member 1)
- CCL5 (C-C motif chemokine ligand 5)
- THBS2 (thrombospondin 2)
- SAMSN1 (SAM domain, SH3 domain and nuclear localization signals 1)
- COL11A1 (collagen type XI alpha 1 chain)
- GCLC (glutamate-cysteine ligase catalytic subunit)
- PAWR (pro-apoptotic WT1 regulator)
- CD38 (CD38 molecule)
- FCER1G (Fc epsilon receptor Ig)
- TCEAL4 (transcription elongation factor A like 4)
- GZMB (granzyme B)
- DDX3Y (DEAD-box helicase 3 Y-linked)
- EMP1 (epithelial membrane protein 1)
- ITGAM (integrin subunit alpha M)
- KIAA0485

Decreased expression (50):
- PBX3 (PBX homeobox 3)
- MPO (myeloperoxidase)
- PDZK1 (PDZ domain containing 1)
- IDI1 (isopentenyl-diphosphate delta isomerase 1)
- HSP90AA1 (heat shock protein 90 alpha family class A member 1)
- SPTBN1 (spectrin beta, non-erythrocytic 1)
- IGFBP5 (insulin like growth factor binding protein 5)
- S100A7 (S100 calcium binding protein A7)
- DCLK1 (doublecortin like kinase 1)
- ADGRG1 (adhesion G protein-coupled receptor G1)
- NPY (neuropeptide Y)
- RPL27A (ribosomal protein L27a)
- CADM1 (cell adhesion molecule 1)
- RPS11 (ribosomal protein S11)
- AKAP12 (A-kinase anchoring protein 12)
- GPC3 (glypican 3)
- ASCL1 (achaete-scute family bHLH transcription factor 1)
- ADD3 (adducin 3)
- NPY1R (neuropeptide Y receptor Y1)
- HSPA8 (heat shock protein family A (Hsp70) member 8)
- GRK5 (G protein-coupled receptor kinase 5)
- TMPRSS4 (transmembrane serine protease 4)
- NR2F2 (nuclear receptor subfamily 2 group F member 2)
- FOXC1 (forkhead box C1)
- YPEL5 (yippee like 5)
- BST2 (bone marrow stromal cell antigen 2)
- YWHAE (tyrosine 3-monooxygenase/tryptophan 5-monooxygenase activation protein epsilon)
- ADAMTS5 (ADAM metallopeptidase with thrombospondin type 1 motif 5)
- EEF1D (eukaryotic translation elongation factor 1 delta)
- TNC (tenascin C)
- C6orf62 (chromosome 6 open reading frame 62)
- KRT23 (keratin 23)
- TFPI (tissue factor pathway inhibitor)
- NRN1 (neuritin 1)
- EIF3G (eukaryotic translation initiation factor 3 subunit G)
- ANK2 (ankyrin 2)
- HSP90AB1 (heat shock protein 90 alpha family class B member 1)
- HOXB2 (homeobox B2)
- RPL38 (ribosomal protein L38)
- XIST (X inactive specific transcript)
- SELENOP (selenoprotein P)
- LIMA1 (LIM domain and actin binding 1)
- VWA5A (von Willebrand factor A domain containing 5A)
- LPAR1 (lysophosphatidic acid receptor 1)
- POPDC3 (popeye domain cAMP effector 3)
- GREB1 (growth regulating estrogen receptor binding 1)
- EGR3 (early growth response 3)
- ENC1 (ectodermal-neural cortex 1)
- PCMTD2 (protein-L-isoaspartate (D-aspartate) O-methyltransferase domain containing 2)
- ISG15 (ISG15 ubiquitin like modifier)

Gene list: BRD-A01643550_PREDNISOLONE ACETATE_HA1E_24.0_h_10.0_um
